# CRCGN010_HEPG2_24H:A05

Organism: Homo sapiens
Source: Harmonizome dataset Carcinogenome Chemical Perturbation Carcinogenicity Signatures
Set type: small molecule perturbation
Association: gene-small molecule perturbation associations by differential expression of gene following small molecule perturbation
Measurement: gene expression by L1000 assay

DMSO perturbation at 24 h in HEPG2 (Carcinogenome)

Increased expression (40):
- MYLK (myosin light chain kinase)
- PPARG (peroxisome proliferator activated receptor gamma)
- ADRB2 (adrenoceptor beta 2)
- MLLT11 (MLLT11 transcription factor 7 cofactor)
- STIMATE (STIM activating enhancer)
- CSK (C-terminal Src kinase)
- P4HTM (prolyl 4-hydroxylase, transmembrane)
- PNKP (polynucleotide kinase 3'-phosphatase)
- BTK (Bruton tyrosine kinase)
- PPP1R13B (protein phosphatase 1 regulatory subunit 13B)
- NOTCH1 (notch receptor 1)
- ST3GAL5 (ST3 beta-galactoside alpha-2,3-sialyltransferase 5)
- GFOD1 (Gfo/Idh/MocA-like oxidoreductase domain containing 1)
- SATB1 (SATB homeobox 1)
- TIMM22 (translocase of inner mitochondrial membrane 22)
- TBP (TATA-box binding protein)
- PACSIN3 (protein kinase C and casein kinase substrate in neurons 3)
- E2F2 (E2F transcription factor 2)
- CASP10 (caspase 10)
- GATA3 (GATA binding protein 3)
- CHN1 (chimerin 1)
- CXCL2 (C-X-C motif chemokine ligand 2)
- HERC6 (HECT and RLD domain containing E3 ubiquitin protein ligase family member 6)
- MEST (mesoderm specific transcript)
- LCN2 (lipocalin 2)
- IKBKE (inhibitor of nuclear factor kappa B kinase subunit epsilon)
- CIAO3 (cytosolic iron-sulfur assembly component 3)
- CHMP6 (charged multivesicular body protein 6)
- CYCS (cytochrome c, somatic)
- NOSIP (nitric oxide synthase interacting protein)
- ZNF589 (zinc finger protein 589)
- KCNK1 (potassium two pore domain channel subfamily K member 1)
- TMEM38B (transmembrane protein 38B)
- MAST2 (microtubule associated serine/threonine kinase 2)
- PIH1D1 (PIH1 domain containing 1)
- DMAC2 (distal membrane arm assembly component 2)
- TIMM17B (translocase of inner mitochondrial membrane 17B)
- KCTD5 (potassium channel tetramerization domain containing 5)
- BACE2 (beta-secretase 2)
- BIRC2 (baculoviral IAP repeat containing 2)

Decreased expression (36):
CCNB2, LDHD, TLR4, GLOD4, TERF2IP, CHMP4B, SCAND1, IDH1, GNAS, CASP7, KDM3A, DNAJA3, NGRN, POLR2I, CDKN1B, CNDP2, TRAP1, BLVRA, OXA1L, FBXL12, IARS2, FASTKD5, ADI1, HSD17B11, TWF2,
ITGB1BP1, HMGCS1, TRAPPC6A, CCDC86, SNX11, CCNB1, MTFR1, CAPN1, CD320, TBCB, HIF1A
